Organism: Homo sapiens
Source: Enrichr library LINCS L1000 Chem Pert
Set type: genes differentially expressed after treatment with a drug or compound
Resource: https://clue.io/

Up-regulated or higher (31):
LBP GRM4 CCNA2 SPR APEH ADD3 PRB1 AKR1C1 ERG28 CS DHRS2 ATF7IP GUF1 DTNA ACO2 NOTCH1 TBC1D31 DR1 RABEPK CCKAR DRD1 CASP8 IGFALS ABHD5 FRS2
ASGR2 RRN3 CYP2R1 ANK2 HEMK1 ATAD2

Down-regulated or lower (41):
- CXCR5 (C-X-C motif chemokine receptor 5)
- ASPH (aspartate beta-hydroxylase)
- XBP1 (X-box binding protein 1)
- RFPL2 (ret finger protein like 2)
- ITPR1 (inositol 1,4,5-trisphosphate receptor type 1)
- C11orf71 (chromosome 11 open reading frame 71)
- CDC40 (cell division cycle 40)
- ARID5B (AT-rich interaction domain 5B)
- DTNA (dystrobrevin alpha)
- CARMIL1 (capping protein regulator and myosin 1 linker 1)
- UGCG (UDP-glucose ceramide glucosyltransferase)
- APBB2 (amyloid beta precursor protein binding family B member 2)
- CDH6 (cadherin 6)
- CLN8 (CLN8 transmembrane ER and ERGIC protein)
- RGS2 (regulator of G protein signaling 2)
- CTBP2 (C-terminal binding protein 2)
- CAT (catalase)
- HMGCS1 (3-hydroxy-3-methylglutaryl-CoA synthase 1)
- ANKRA2 (ankyrin repeat family A member 2)
- TSKU (tsukushi, small leucine rich proteoglycan)
- PTPRF (protein tyrosine phosphatase receptor type F)
- CCDC59 (coiled-coil domain containing 59)
- VPS26C (VPS26 endosomal protein sorting factor C)
- HSPG2 (heparan sulfate proteoglycan 2)
- PAIP1 (poly(A) binding protein interacting protein 1)
- CHD7 (chromodomain helicase DNA binding protein 7)
- P4HA2 (prolyl 4-hydroxylase subunit alpha 2)
- MYCBP2 (MYC binding protein 2)
- FOXC2 (forkhead box C2)
- PLEKHH3 (pleckstrin homology, MyTH4 and FERM domain containing H3)
- GJB3 (gap junction protein beta 3)
- RPL18 (ribosomal protein L18)
- INSIG1 (insulin induced gene 1)
- NALF2 (NALCN channel auxiliary factor 2)
- CYP4A11 (cytochrome P450 family 4 subfamily A member 11)
- TMEM109 (transmembrane protein 109)
- SYT11 (synaptotagmin 11)
- HAVCR1 (hepatitis A virus cellular receptor 1)
- CEP131 (centrosomal protein 131)
- PRCP (prolylcarboxypeptidase)
- SPDL1 (spindle apparatus coiled-coil protein 1)

Gene list: CPC004 HA1E 6H-chlorpromazine-10.0
